Gene set: Perturb_3879_KD_TMEM164_SRP333146
Species: Homo sapiens
Database: Harmonizome dataset PerturbAtlas Signatures of Differentially Expressed Genes for Gene Perturbations
Description: KD perturbation targeting TMEM164 in colorectal adenocarcinoma cell SW480 cell line (Study accession: SRP333146) (PerturbAtlas)
Set type: gene perturbation
Association: gene-gene perturbation associations by differential expression of gene A following perturbation of gene B
Measurement: gene expression by RNA-seq

Increased expression (10):
VTI1B, HEATR1, MRNIP, TNRC6C, PLTP, MACROH2A1, ERAP1, DDA1, COG5, IAH1

Decreased expression (21):
PHYKPL, ENOSF1, PAQR3, GLRX5, UFSP2, PSMC3IP, NSA2, EME1, PRRG3, LOC122455342, SLA2, DHX32, RPAIN, SREBF1, PIGL, PLLP, PKMYT1, PAQR4, SLC25A35, SNX22, ERN2
